Organism: Homo sapiens
Source: Harmonizome dataset Carcinogenome Chemical Perturbation Carcinogenicity Signatures
Set type: small molecule perturbation
Association: gene-small molecule perturbation associations by differential expression of gene following small molecule perturbation
Measurement: gene expression by L1000 assay

Increased expression (13):
- SUV39H1 (SUV39H1 histone lysine methyltransferase)
- SNX11 (sorting nexin 11)
- PRKCH (protein kinase C eta)
- ANO10 (anoctamin 10)
- MOK (MOK protein kinase)
- HDGFL3 (HDGF like 3)
- SCRN1 (secernin 1)
- TXNL4B (thioredoxin like 4B)
- CBX1 (chromobox 1)
- ADO (2-aminoethanethiol dioxygenase)
- CNPY3 (canopy FGF signaling regulator 3)
- LRPAP1 (LDL receptor related protein associated protein 1)
- NUDT9 (nudix hydrolase 9)

Decreased expression (7):
- RPS4Y1 (ribosomal protein S4 Y-linked 1)
- VDAC1 (voltage dependent anion channel 1)
- S100P (S100 calcium binding protein P)
- TPPP (tubulin polymerization promoting protein)
- ZBTB35 (zinc finger and BTB domain containing 35)
- ALDH1A1 (aldehyde dehydrogenase 1 family member A1)
- SNPH (syntaphilin)

Set: CRCGN015_HEPG2_48H:A03
DMSO perturbation at 48 h in HEPG2 (Carcinogenome)
